Organism: Mus musculus
Source: Enrichr library HDSigDB Mouse 2021
Set type: gene signatures collected for Huntington's disease research
Resource: https://www.hdinhd.org/

Genes (380):
Abl2, Acbd6, Acyp2, Adarb2, Adgrb3, Adgrl3, Agbl4, Ahcyl2, Akap6, Ambra1, Ank2, Ankfn1, Ankrd12, Ankrd13c, Ankrd45, Ap3b1, Ap4s1, Apc, Arb2a, Arfgef1, Arhgap26, Arhgap6, Arid4b, Atad2b, Atf2,
Atp11c, Atp6v1h, Atp9a, Atrn, Atrx, Atxn7, Bbs9, Bbx, Bcl11a, Birc6, Brd4, Brinp3, Btaf1, Btbd10, Btbd9, Cacna1e, Cacna2d1, Cadm1, Camk2d, Ccdc85a, Ccdc88a, Ccnl2, Ccser1, Cdc42bpa, Cdh10,
Cdh18, Cdh2, Cdk13, Cdk14, Cep164, Cfap54, Chd6, Chd9, Chm, Chuk, Ckap5, Clasp1, Clock, Cnnm1, Cnot4, Cntn4, Cntn6, Cntnap2, Col25a1, Copb1, Crebbp, Cspp1, Cstf3, Ctnna2, Cul5,
Cyp4x1, Dach1, Dcc, Dennd1a, Dennd1b, Dennd6a, Dhx36, Diaph2, Dlg1, Dmd, Dnajc1, Dock10, Dock4, Dok6, Dscam, Dync1i1, Eif4g3, Elp4, Emc2, Eml6, Enah, Ep300, Epb41l4b, Epha5, Esrrg,
Exoc4, Exoc6b, Ext1, Faf1, Fam120a, Fam135b, Fam193a, Fars2, Fbxl17, Fgd4, Fgf14, Fhod3, Fmn2, Fmnl2, Fndc3a, Frmd4a, Fstl5, Gabra2, Gabrb1, Galnt13, Gap43, Gbf1, Gigyf2, Gmds, Gpatch8,
Gpm6a, Gpr158, Grid2, Grik2, Grk5, Grm7, Grm8, Gucy1a2, Guf1, Hdac8, Hecw1, Herc2, Hs3st5, Hs6st2, Hspa4l, Hspa8, Htr2c, Igf1r, Jazf1, Kansl1, Kcnb2, Kcnd2, Kcnh7, Kcnt2, Khdrbs2,
Kif1b, Kif5b, Klc1, Klhdc10, Kmt2c, Kmt5b, Kpna4, L3mbtl3, Lcorl, Ldb2, Lhfpl3, Lin28b, Lin7a, Lingo2, Lpgat1, Lrch3, Lrfn5, Lrig2, Lrp1b, Lrrc7, Luc7l3, Macf1, Magi2, Map2k4, Mapk1,
Mapkap1, Mark3, Mbd5, Mbnl1, Mbtd1, Mctp1, Mcu, Med13, Meis2, Memo1, Mfn1, Mgat4c, Micu1, Mid1, Mkln1, Mlip, Mllt3, Mmp16, Mnat1, mt-Atp6, mt-Co1, mt-Co3, Mtf2, Mycbp2, Myo9a,
Nalcn, Nav3, Ncam2, Ncoa2, Ncor1, Nell1, Nexmif, Nipbl, Nkain2, Nlgn1, Npas3, Npepps, Nr3c2, Nr6a1, Nrf1, Nrg1, Nrg3, Nrp1, Nrxn1, Nsd1, Nsd3, Ntm, Ntng1, Ntrk3, Ogt,
Olfm3, Pacrg, Pafah1b1, Pak3, Pan3, Papola, Pard3, Parp8, Pbx1, Pbx3, Pcdh11x, Pcdh7, Pcdh9, Pclo, Pde4b, Pde4d, Pds5b, Pdss2, Peak1, Phactr1, Phc3, Phf21a, Phip, Pias1, Pias2,
Pibf1, Pkn2, Pnisr, Pou2f1, Pou6f1, Ppig, Ppm1e, Ppp2r2b, Ppp2r5e, Prdm10, Prdm16, Prkar1b, Prkdc, Prkg1, Prrc2c, Psma3, Psme4, Ptbp2, Ptprd, Ptprz1, Purg, R3hdm1, Rab28, Rab3gap1, Rabep1,
Rabgap1l, Rabl6, Ralgapa1, Ralyl, Ranbp17, Rapgef6, Rb1cc1, Rbm26, Rbm28, Rbm5, Rfx3, Rgl1, Rgs6, Rgs7, Rims1, Rit2, Rnf121, Rnf180, Rock1, Rprd1a, Rps6kb1, Rsrc1, Rtl4, Rtn1, Rufy3,
Ryr3, Sbf2, Scaf8, Scai, Scaper, Sdk1, Sema6d, Senp6, Sfmbt2, Sgcd, Sik3, Slc24a5, Slc4a10, Slmap, Smchd1, Smim14, Smyd3, Snrnp48, Sntg1, Son, Sp4, Spata7, Ssh2, St7, Stag1,
Stag2, Strn3, Stxbp4, Taf15, Taok1, Tasp1, Tax1bp1, Tbc1d19, Tenm3, Thoc2l, Tlk2, Tmlhe, Tmx3, Tnik, Tnr, Tnrc6c, Top1, Tox, Tra2a, Trip11, Trip12, Trip4, Trpc3, Trpc4, Trpm3,
Tsc22d1, Ttc28, Ttr, U2surp, Ubb, Ube3c, Ubn2, Unc5d, Unc79, Uri1, Usp14, Usp34, Usp47, Usp48, Uty, Vps13d, Vps37a, Vps54, Wac, Wdr17, Wnk1, Xpr1, Ylpm1, Zbtb20, Zcchc7,
Zfhx3, Zfhx4, Zfp957, Zfpm2, Zmym4

Set: Genes Up-Regulated In Pvalb/Th-expressing Interneurons Of R6/2 Vs WT PMID32681824
Study: PMID:32681824
